# Nicorandil

Organism: Homo sapiens
Source: Enrichr library LINCS L1000 Chem Pert Consensus Sigs
Set type: genes differentially expressed after treatment with a drug or compound
Resource: https://maayanlab.cloud/sigcom-lincs/#/Download

Up-regulated or higher (244):
ETV5, RBM34, TBCB, SCML1, POU2AF1, NRGN, NPRL2, EDN3, CA2, GZMH, CNOT4, SCGB2A1, AREG, ITGA8, BTG1, NDNF, RAP2C, ERGIC3, PRKCSH, TNFAIP3, CDC42, TIMM9, GZMK, TFPT, ELANE,
TSKU, TOB1, NOX1, NCAM1, KIF3B, SLC25A6, GNG7, SP100, RGCC, BHLHE41, SUV39H1, SCAND1, CD79A, ARMCX6, CPA3, PTGDS, TFPI2, HAUS2, GAD1, ATP5MC2, ZNF611, S100A8, KCTD12, BBX, MARCKS,
TRIM2, RARRES1, TSPYL5, SPAG16, DNALI1, FBXW12, SLC44A4, POLR2K, CDK6, STK17A, CSNK2A2, RNASE1, CRYM, NDE1, ZNF14, NPIPB3, SEC61G, BPHL, TGFBR2, EIF1AY, GSR, GZMA, RPL36AL, TRIM13, CPNE1,
HLA-DRA, DAB2, ELF3, EPN2, CXADR, CALR, SERPINI1, MXRA7, TOX, UBA52, CCND2, PLPPR1, PRKCA, COPE, HOXC10, CTDSPL, AMACR, PLK1, NRIP3, CDKN3, DIRAS3, TRPC1, LTBP3, MLF1, SMTN,
NT5E, DDX3Y, SFTPA2, ATP6V0E2, ACSM3, CD27, CA12, KDM5D, PAEP, HTRA1, FAM117A, REL, SERPINB6, ZNF721, TCF7, ARID5B, EMX2, ADD3, DUSP2, TTC38, DKK4, IL20RA, TUBA4A, MZT2A, UQCRH,
SLC3A1, GPSM2, RNF19A, ARMCX3, TXNDC9, G3BP1, PCOLCE, LMO2, CLEC11A, BET1, SATB2, SPRY4, SHB, ZBTB38, NDN, CDC42SE1, BEX1, ALDH1L1, GSTM3, AKR7A2, RPS4Y1, DACH1, LEF1, NME5, EPB41L1,
GSN, ATP8B1, ASPH, NUP210, NKX3-1, KIAA0753, IPO13, RUNX3, ITGB3BP, CLNS1A, ITM2C, PIK3IP1, KRR1, GYPC, SCG5, MRC2, GREM1, ACOX2, ZBTB20, CD44, PFKFB3, OGG1, DOCK10, PENK, PDGFD,
SYT11, UQCRB, SORBS2, MS4A1, KIAA0040, HAPLN1, BRD2, SORL1, ARNT2, ZNF160, CCL4, SLC4A4, ZFP36L2, FBN2, SPRED2, SCRG1, LITAF, NDRG2, GRB7, PFDN5, FXYD2, PRKCQ, TES, FJX1, CALB1,
PRR11, MMP7, PRKACB, GNA11, PTHLH, PRUNE1, LPAR1, FCMR, TPST1, IGFBP2, PLAT, PLAUR, KCNN3, PRPS2, LDHB, DEFB1, DIP2A, WNT5A, SMARCD3, CDKN2C, VWA1, ENC1, PRAME, FAM50B, CLCA1,
CAMK2N1, FERMT1, PLAAT4, WFDC2, HDAC9, ZC3H12A, S100A2, JMJD6, RACGAP1, ZNF395, CLDN4, GTF2H3, NOTCH2NLA, DZIP1, SEL1L3, NDRG1, PLSCR1, ARMCX2, CX3CR1

Down-regulated or lower (240):
AADAC, ABLIM1, ACADL, ACKR1, ACKR3, ADA, ADGRG6, ADH1B, ADIPOQ, ADIRF, AFF1, AGR2, ALCAM, ALDH2, ANPEP, ANXA1, ANXA3, AOX1, AP2M1, APOA1, APOA2, APOB, APOC3, AQP3, ASPN,
ATF3, ATP6V0D1, ATP6V1D, ATP8A1, ATP9A, BCAS3, BCAT1, C4BPB, C5AR1, CALCRL, CAP2, CAV1, CAV2, CCN1, CCN2, CCNG2, CCR1, CD320, CD36, CD93, CDC20, CDH1, CDH5, CDS1, CFD,
CHIC2, CHRDL1, CLIC3, CLTB, CLU, COBLL1, COL11A1, COL5A2, COLEC12, COQ2, CRABP1, CRISPLD2, CRNN, CRYAB, CXCL5, CYB5R1, CYP26B1, CYP2C18, DAPK1, DDIT4, DHCR7, DNMT3B, DPYSL3, DSP, DUOX1,
DUSP5, EIF3B, EIF5A, ENOPH1, ENPP1, EPB41L4B, ETS2, F2RL1, FABP4, FABP5, FADS2, FADS3, FLNB, FMO3, FOLR1, FOXN3, FZD5, G0S2, GATA6, GFPT1, GNA15, GOLT1B, GPNMB, GPX3, GREB1,
GYG2, HACD1, HBB, HERC5, HHEX, HMGCS1, HNRNPH2, HPGD, HPSE, HSD17B6, HSPB8, HTATIP2, IARS2, ICE1, IFI27, IGF2BP3, IGFBP6, IL33R, IMPA2, IRS2, JAG1, KAZN, KLK10, KLK11, KRT16,
KYNU, L1CAM, LAMP3, LGR4, LIN28A, LIPG, LPIN1, LUM, LXN, MCOLN1, MCTP1, MGP, MICAL2, MPZL2, MT1E, MT1M, MTCH1, NEBL, NEFH, NFATC3, NGRN, NLRP2, NMI, NMU, NPY1R,
NR2F2, NRCAM, NSDHL, NTS, NUAK1, NUDT9, ODC1, OPN3, P2RY14, PAFAH1B1, PALMD, PANK3, PAX6, PDGFRL, PDIA3, PEBP1, PERP, PLA2G2A, PLAC8, PLEK2, PLS3, PLXNB2, PMEL, PPL, PRDX2,
PTGER4, PTPRN2, PTTG1IP, PUM2, RAD51C, RALBP1, RARRES2, RBKS, RBM47, RCOR1, RNF141, RRAGD, S100A12, SERPINA3, SHTN1, SIDT2, SLC16A5, SLC16A6, SLC38A2, SLC39A14, SLC43A3, SLC5A6, SLCO4A1, SNX10, SORD,
SPARCL1, SPEN, SPINT2, SRD5A1, STAM, SVIL, SYNPO, TACC2, TAGLN, TALDO1, TAX1BP3, TBC1D9, TDO2, TFPI, THBD, TIAM1, TJP2, TM4SF1, TM9SF3, TMEM158, TMPRSS3, TNIP1, TPD52, TRIM36, TRIM37,
TSPAN8, TYMP, TYR, UGP2, UPF3B, VLDLR, VNN1, VPS28, VTN, VWF, WBP1L, WDR45, ZNF586, ZNF589, ZSCAN18
